# CPC009 MCF7 6H-BRD-K36354764-10.0

Organism: Homo sapiens
Source: Enrichr library LINCS L1000 Chem Pert
Set type: genes differentially expressed after treatment with a drug or compound
Resource: https://clue.io/

Up-regulated or higher (91):
AASS, ABHD2, ADAP2, ADH5, ALDOB, AMZ2, ANKRD12, AOX1, AP2S1, APBB2, APEH, APMAP, APOBR, ARHGAP25, ARHGAP28, ARID1A, ARPC2, ASGR2, ASPN, ATG9A, B3GALT1, BAG4, BNC2, C11ORF48, C6orf62,
CACFD1, CALM1, CASKIN2, CCDC25, CCL5, CCNF, CCR3, CCR9, CD209, CD81, CDC14B, CDC40, CDHR1, CHMP1B, CHN2, CLN3, CNPY2, CREB1, CREB3L1, DCTN5, DICER1, DTL, EHMT1, EP300, ERGIC3,
ERLIN1, ESR1, FAM149B1, FBXL12, FOXC2, GARRE1, GAS2, GBE1, GPR22, GPX3, HDC, HEMK1, HLA-DRA, HNRNPH2, HOMER2, HSP90B1, HSPH1, IGHM, KCND3, LOC100170939, LOXL1, LYRM1, MAP2K4, MBNL2, MELK,
METTL4, MISP, NOC2L, NREP, PKP3, PTK2B, RPAP1, SH3BP5, SMNDC1, SYNGR3, TMEM230, TMEM258, UBE2C, USP14, UTP25, ZNF586

Down-regulated or lower (32):
ALDOA, FOXG1, ITGA2B, CDKL3, ALDH9A1, IRF5, SATB1, HNRNPL, BEX4, ATP2A3, APBB2, DYNLL1, NR2E3, GM2A, ST3GAL5, PVR, ADGRG1, BCAR3, UBE3C, MYO10, SPAG7, PPIA, CD44, RETREG2, YRDC,
BECN1, CLEC1B, GPD2, B3GNT1, BABAM2, ATP8B2, TP53BP1
